Set: Torkinib_MIA PaCa-2
Species: Homo sapiens
Database: Harmonizome dataset Tahoe Therapeutics Tahoe 100M Perturbation Atlas
Description: Torkinib perturbation in MIA PaCa-2 cell line (Tahoe Therapeutics)
Set type: drug perturbation
Association: gene-drug perturbation associations by differential expression of gene following drug perturbation
Measurement: gene expression by RNA-seq

Increased expression (100):
- POTEF (POTE ankyrin domain family member F)
- MT2A (metallothionein 2A)
- RPS12 (ribosomal protein S12)
- HSP90AA1 (heat shock protein 90 alpha family class A member 1)
- FTH1 (ferritin heavy chain 1)
- RPL12 (ribosomal protein L12)
- ZSWIM6 (zinc finger SWIM-type containing 6)
- CAPRIN2 (caprin family member 2)
- RPL37A (ribosomal protein L37a)
- HSP90AB1 (heat shock protein 90 alpha family class B member 1)
- BNIP3L (BCL2 interacting protein 3 like)
- EEF1A1 (eukaryotic translation elongation factor 1 alpha 1)
- RPL31 (ribosomal protein L31)
- ENO2 (enolase 2)
- ENO1 (enolase 1)
- RPS17 (ribosomal protein S17)
- RPL23 (ribosomal protein L23)
- RPS3 (ribosomal protein S3)
- HOMER1 (homer scaffold protein 1)
- ERRFI1 (ERBB receptor feedback inhibitor 1)
- RPS8 (ribosomal protein S8)
- TXNIP (thioredoxin interacting protein)
- INTS6 (integrator complex subunit 6)
- MT1E (metallothionein 1E)
- HSPA8 (heat shock protein family A (Hsp70) member 8)
- SPTAN1 (spectrin alpha, non-erythrocytic 1)
- RPL26 (ribosomal protein L26)
- RPS18 (ribosomal protein S18)
- B2M (beta-2-microglobulin)
- NEK10 (NIMA related kinase 10)
- RPS27 (ribosomal protein S27)
- YWHAG (tyrosine 3-monooxygenase/tryptophan 5-monooxygenase activation protein gamma)
- RACK1 (receptor for activated C kinase 1)
- PRELID2 (PRELI domain containing 2)
- RPL3 (ribosomal protein L3)
- SERPINA3 (serpin family A member 3)
- GBE1 (1,4-alpha-glucan branching enzyme 1)
- DNAJB1 (DnaJ heat shock protein family (Hsp40) member B1)
- CXCL8 (C-X-C motif chemokine ligand 8)
- PLIN2 (perilipin 2)
- AKAP9 (A-kinase anchoring protein 9)
- RPL37 (ribosomal protein L37)
- APLP2 (amyloid beta precursor like protein 2)
- TTC3 (tetratricopeptide repeat domain 3)
- PPP1R15A (protein phosphatase 1 regulatory subunit 15A)
- TPM3 (tropomyosin 3)
- FTL (ferritin light chain)
- PDIA4 (protein disulfide isomerase family A member 4)
- EEF1G (eukaryotic translation elongation factor 1 gamma)
- SQSTM1 (sequestosome 1)
- HIVEP2 (HIVEP zinc finger 2)
- PCDH1 (protocadherin 1)
- P4HB (prolyl 4-hydroxylase subunit beta)
- MCL1 (MCL1 apoptosis regulator, BCL2 family member)
- RPL36 (ribosomal protein L36)
- EIF5 (eukaryotic translation initiation factor 5)
- RPS19 (ribosomal protein S19)
- BIRC3 (baculoviral IAP repeat containing 3)
- RPL19 (ribosomal protein L19)
- RPS13 (ribosomal protein S13)
- GOLGB1 (golgin B1)
- RPL27 (ribosomal protein L27)
- NPAS2 (neuronal PAS domain protein 2)
- TPI1 (triosephosphate isomerase 1)
- NFE2L1 (NFE2 like bZIP transcription factor 1)
- PCBP2 (poly(rC) binding protein 2)
- KCNMA1 (potassium calcium-activated channel subfamily M alpha 1)
- RPS20 (ribosomal protein S20)
- DDX41 (DEAD-box helicase 41)
- RPL17-C18orf32 (RPL17-C18orf32 readthrough)
- ARF6 (ARF GTPase 6)
- EIF4G1 (eukaryotic translation initiation factor 4 gamma 1)
- AREG (amphiregulin)
- RPL11 (ribosomal protein L11)
- LOC102724023 (glutamine amidotransferase class 1 domain containing 3B)
- WWTR1 (WW domain containing transcription regulator 1)
- SOX9 (SRY-box transcription factor 9)
- MSN (moesin)
- SLCO1B3-SLCO1B7 (SLCO1B3-SLCO1B7 readthrough)
- MYOF (myoferlin)
- DST (dystonin)
- RPL9 (ribosomal protein L9)
- KRT18 (keratin 18)
- SRRM2 (serine/arginine repetitive matrix 2)
- RCOR1 (REST corepressor 1)
- TLN1 (talin 1)
- RPS4X (ribosomal protein S4 X-linked)
- MYL6 (myosin light chain 6)
- SHC1 (SHC adaptor protein 1)
- LRRC23 (leucine rich repeat containing 23)
- SGMS2 (sphingomyelin synthase 2)
- CALR (calreticulin)
- HLA-A (major histocompatibility complex, class I, A)
- ATF4 (activating transcription factor 4)
- ANGPTL4 (angiopoietin like 4)
- PGM3 (phosphoglucomutase 3)
- EZR (ezrin)
- CFLAR (CASP8 and FADD like apoptosis regulator)
- LDHA (lactate dehydrogenase A)
- MKRN1 (makorin ring finger protein 1)

Decreased expression (100):
GAPDH, HSPA5, PTMA, TMSB4X, DLG1, SEMA3A, CD44, SRGAP1, APP, ZMYND8, RASSF8, RAI1, IL1RAPL1, SCD, IMMP2L, SMURF2, NFAT5, WSB1, GPRC5A, SRGN, PTK2, TM4SF1, PPP2R2A, SERPINE1, TP63,
KHDRBS1, TXNRD1, NAMPT, RIGI, HNRNPU, RBM25, EHBP1, MAP1LC3B, AHNAK, VIM, ACTG1, ZNF292, TMEM123, RTN4, NUCKS1, KDM3A, CANX, FBXO11, RLF, SMURF1, KPNB1, PHLDB2, PRRC2B, SEPTIN7, NPEPPS,
GARS1, ZNF217, FMNL2, SLC25A36, SYNCRIP, FUS, TMEM41B, RBM39, PARD3, SPAG9, TFDP2, YEATS2, BRWD1, PUM1, TNS3, ARHGAP5, NCOR1, MAP3K2, PNISR, XPO1, TRA2A, OGA, EIF4A1, TAF1D, ANKHD1,
HLA-B, GNAS, SMCHD1, OLA1, FAF1, ADGRG6, PTPRF, ARID4B, SEMA3C, FLNB, SRPK2, EFNA5, PUM2, HNRNPK, AMBRA1, TANC2, THOC2, CAVIN1, ACACA, TMSB10, MAP4K5, NEMF, PTPN12, DPYD, NF1
